Organism: Homo sapiens
Source: Enrichr library Gene Perturbations from GEO
Set type: genes differentially expressed after knockdown, knockout, mutation or overexpression of the named gene
Resource: http://www.ncbi.nlm.nih.gov/geo/

Up-regulated or higher (372):
SOAT1, DDX21, DKK1, PMS2P9, NPIPB5, GTF2H2B, B4GALT5, SDC4, PTGS2, INO80E, CHUK, LINC00621, FAM110C, CMTR2, MRPL54, PIGW, ATG101, RPN1, CSRP1, CIPC, TRAPPC6B, CHST2, VCAN, UTP15, EXOC8,
NCEH1, PRPF3, NRCAM, HS3ST2, EVA1C, ELOVL7, GCH1, NETO2, PBDC1, SACS, TFPI2, SHPRH, UXS1, ABCC1, PTHLH, TTC19, PICALM, NOP56, GPRC5A, DDX18, LINC00537, MLEC, TAGLN2, SERTAD2, SOWAHC,
COL4A2, PDCL3P4, MAEA, PSMD3, SLC22A4, ACTBP9, MAT2A, ZYX, RANBP6, HPCAL1, SH3BP5L, KBTBD11, HYCC2, CD59, LRRC8C, PLAUR, MAP4K4, ARL4C, VASP, AKAP12, DDX55, TPD52L2, HGS, EDF1, IL1RAP,
RBMS1, B3GALNT1, BCAP31, TMEM158, GPX3, TSR1, PWP1, NET1, E2F3, TMEM181, ERI1, ITGA3, IGFL1, CTSD, STK17A, THBD, HSPA8, SLC27A4, HSP90AB1, FARSA, MMP9, SDF2L1, ITGA6, USP45, INTS13,
KBTBD7, RELB, STK39, P4HB, MAK16, KBTBD8, NEFH, TMX1, AUP1, SCG5, LOC220729, RASA4B, CYP20A1, HSPA9, FST, FOSL1, EDNRA, SHCBP1, CLMP, CHD8, POTEKP, NXF1, RPP25, S100P, PCDH7,
CYP24A1, PAK1IP1, TWNK, GRPEL1, ID1, CAPRIN2, BMP2, NUP98, CYP27B1, PTPRZ1, TOGARAM1, RIOK1, SPHK1, MSTO2P, TRMT6, SEH1L, ZNF593, NUDT1, SDC1, KRT17, PUS1, LRP8, FLNB, MYADM, CAB39,
MATN2, MYO1E, PODXL, CXCL1, ZNF322, ETS1, DUSP4, WAC-AS1, SERPINB2, POR, SLC19A2, RGS2, AATF, FERMT2, CCT2, SLC43A3, EREG, FLNA, MMP1, PLAT, LOC100133660, GPAT3, VAMP3, LYAR, TPRG1L,
NT5E, FOXD1, SRM, GFOD1, MYO10, CDC37, KLHL15, UPP1, PPIF, FLJ44896, DUSP5, TPM4, FBXO45, FBXW5, HPSE, RGMB, PAQR5, ITPRIP, BZW1, SPAG1, ITGB6, DHX37, MIOS, WDR46, LOC100510542,
EIF1AX, GNL2, S100A7, CD55, DNAJB9, SNHG5, LOC100506748, ORC5, PUS7, PNP, PSMD13, FLVCR1, BAG1, HSDL1, MAGOH, MEIS3P1, TMEM87A, MYL9, ARL13B, BMS1, MED6, FOS, KIF3B, PRKY, ADAM1A,
CDK8, PI3, IL1R2, NPTX1, CORO1C, LOXL1, MAP2K3, TMEM200A, SYAP1, PPM1G, PLOD2, WDR36, TIMCC, PLP2, KCNK6, OTUD6B, MAN2A1, LRP12, LCOR, EMBP1, LSR, PPAN, TIMP1, STEAP1B, MACIR,
EIF5A2, SUSD5, SACK1G, SLC33A1, CCDC43, MON1A, SH2D5, LIPG, TMED2, AJAP1, KRT6B, SMN2, CTSV, TOR1AIP1, ODC1, SOX9, SLC25A32, PLEC, SH2D2A, PRCC, SLC4A3, MCM10, KLF5, GLIPR1, STEAP1,
CCL20, LAD1, DLST, DFFB, CHSY3, PDZD8, DNAJB11, BCL2A1, PPIB, RFWD3, LPCAT1, GPR137B, RINT1, ZNF791, ALYREF, IER2, ITGA5, LAMB3, ELOVL1, SHISA2, FAM167A, TTF1, KRT75, HSPA5, SNHG3,
LCN2, BRI3BP, ALDH1A3, IFRD2, TMCC3, CEMIP2, PQBP1, HAS2, IL13RA2, VPS37B, DPY19L3, ADAT1, FLNC, CTSC, CXCL8, BAZ1A, NIP7, PDIK1L, SCUBE1, SLC12A2, KLHL42, NDRG1, MMP3, CDK17, POLR3F,
CYP27C1, KRT34, ANKRD36B, MYDGF, DKC1, TMEM64, SDCBP2, GFPT1, PFKFB3, SLC30A7, SUCO, NAA50, ASNSD1, LMNB2, MRTO4, SMURF2, PDIA3, TNFRSF12A, CSNK1E, G0S2, GAA, GTF2H2, GNE, PXDN, HOMER1,
MBD4, PRPF39, EPHA2, TAF1A, TAGLN, ADAMTS1, CXCL3, TWIST2, ZNF823, IL24, NEK7, TRAK2, GREM1, C8orf33, MARS2, LOC338620, DAW1, METRNL, SLC7A5, MSN, PPRC1, PSAP

Down-regulated or lower (228):
ABCG1, ACTMAP, ANKRA2, ANKRD20A9P, ANKRD36, ANKS4B, ATOSA, BTN3A2, BUB1B, C14orf93, C17orf67, CA14, CCDC146, CCDC191, CCNA2, CCNB1, CCNG1, CD1D, CDKN3, CENPE, CENPF, CKS2, CMPK2, CNRIP1, COPG2IT1,
CTBP1-DT, CXCL10, CXCL11, CYP1A1, DDB2, DDX60, DDX60L, DEPDC1, DGKK, DLGAP5, DSCR8, EGR1, EPR1, EPSTI1, FILIP1L, FKSG49, FLJ37201, GAL3ST4, GAS2L3, GIMAP2, GNG11, GPR143, GPR87, GPX8, GRAMD2A,
H2AC11, H2AC6, H2BC12, H2BC21, H2BC5, HAUS4, HELZ, HERC5, HMMR, HMOX1, IFI44, IFI44L, IFIH1, IFIT1, IFIT2, IFIT3, IFITM1, IFT74, IK, IL20RB, IRF1, IRF2, IRF7, IRF9, ISG15,
JMY, KBTBD3, KCNS3, KIF14, KIF18A, KIF18B, KIF20A, KIF20B, KLRC1, LAIR2, LINC00115, LINC00520, LINC00622, LINC00899, LINC01003, LINC01448, LNP1, LOC100128175, LOC100129380, LOC100129907, LOC100132352, LOC100286895, LOC100288069, LOC100288911, LOC100505497,
LOC100505808, LOC100505946, LOC100506130, LOC100506318, LOC100506718, LOC100506922, LOC100506941, LOC100507226, LOC100507328, LOC100507516, LOC100508342, LOC100509558, LOC101927204, LOC283588, LOC339468, LOC439911, LOC439938, LOC653602, LOC729570, LRRC10B, LRRC25, LRRCC1, LURAP1L, MAMDC2, MEFV,
MIF-AS1, MIR503HG, MLLT11, MPLKIP, MT-ND6, MTMR11, MX1, MX2, MXD3, NCAPD2, NDC80, NECTIN4, NEURL1B, NLRC5, NMI, NMRAL2P, NTF4, NTN4, NUDT6, NUF2, NYNRIN, OAS1, OAS2, OASL, OPHN1,
OR1A1, ORAI3, OVOS2P, PARP9, PCMTD1, PIK3C2G, PIMREG, PITPNA-AS1, PLGLB2, PLSCR1, PNMA8A, PNRC1, PPP1R13L, PRB4, PRELID3B, PSRC1, PTTG1, PVRIG, RASEF, RFX5, RIGI, RLN2, RMI2, RNF44, RPL38,
RPS11, RTP4, RUMY4, SACK1D, SAMD9, SCD5, SDHAF4, SERPINF2, SFTA1P, SLC16A14, SLC22A12, SLC2A10, SLC49A4, SLCO2A1, SLFN12, SNORA71B, SNX15, SPINK5, SPNS3, SYNE3, TBCK, TCAM1P, TIPE1, TLR3, TMEFF2,
TMEM140, TMEM187, TNFSF10, TNFSF9, TP53TG1, TPRG1, TRAPPC2, TRIM22, TRIM6, TRIM6-TRIM34, TTC32, TTK, TXNIP, UBE2L6, USP18, XPC, YBX2, ZFP37, ZNF117, ZNF204P, ZNF385A, ZNF404, ZNF415, ZNF43, ZNF490,
ZNF528, ZNF702P, ZNF835

Gene set: HNRNPU-AS1 OE human GSE9951 sample 1586
Study: GSE9951
